Organism: Homo sapiens
Source: Harmonizome dataset NIBR DRUG-seq U2OS MoA Box Gene Expression Profiles
Set type: drug perturbation
Association: gene-drug perturbation associations by differential expression of gene following drug perturbation
Measurement: gene expression by RNA-seq

Increased expression (530):
NNMT, VIM, IL18, KRT17, TIMP1, RPL10A, RPL3, RPL13A, MT2A, RPL12, MT1E, EIF1, RPL7A, RPS18, EEF1D, RPS9, RPS8, RACK1, RPL4, NPC2, RPL28, RPL15, C19orf33, NBEAL1, RPL37,
PMEPA1, RPS5, RSL24D1, RPS11, FAU, RPS4X, UBA52, RPS3, TMSB10, RPL31, ITM2C, IMPDH2, RPL32, RPS21, EEF1A1, RPL8, MDK, RPL18, SERPINE1, RPL5, EIF3K, RPS2, EIF3D, RPS7, RPLP2,
NME1-NME2, S100A6, RPL38, KRT18, RPL35, UBALD2, CSNK2B, UXT, RPL23, RPL36, RPL30, APEX1, PFDN5, TPT1, RPL18A, AKR1A1, CD63, DUSP12, DDTL, RPS10, UBXN1, MZT2B, MRPL13, ECI1, ETHE1,
PSMB4, RPL36AL, RPSA, RPS27, RPP25L, ZNF581, RPL9, MZT2A, NENF, TRMT112, RPL27A, LGALS1, GRN, COMTD1, EIF3L, RPL22, COX7C, SLC25A6, RPL37A, ERGIC3, UBC, POLD4, RPS15, ATF4, RPS15A,
RPLP1, RPL34, GPX4, RPLP0, RHOB, COX4I1, CCN2, VPS28, MGST3, RPS24, PSMD4, GLRX, RPS6, C12orf57, IL11, BLVRB, MPG, TMBIM6, RPL35A, SQSTM1, RPL41, PRDX5, RPL6, RPL7, CTSB,
LGALS3, TAGLN, DDOST, LETMD1, BLOC1S1, CHCHD5, VGF, MAGED2, ATP5MC2, SLC25A3, RPS16, HLA-E, NDUFB11, TXNIP, GSTP1, TMEM101, CD44, GABARAP, RNF181, INSL4, PPP3CA, RPS14, SSR4, CATSPER1, EIF3H,
YPEL1, SELENOM, RRAS, ALKBH7, AMTN, SFTPA2, EEF1B2, RNASE1, URGCP-MRPS24, SLC25A5, NDUFAF3, IGFBP7, NOB1, TMEM219, WDR45, MT1H, RPS3A, TIMP2, NDUFB4, SERF2, GSTO1, FAM89B, CD59, TUBA1C, NOP53,
COX6A1, FTH1, WDR54, KLF2, COL4A2, EIF3F, HCFC1R1, IFFO1, BTN3A3, TRPT1, TRAPPC6A, BEX2, SAT2, TXNL1, CTSF, IER3, NME2, S100A2, NOSIP, EIF3C, RPL26, MYL12B, AURKAIP1, SPNS1, VAT1,
EIF3M, RPS25, CST3, TP53I3, TGFB1I1, PLEC, FBXO32, RPL19, SLC25A37, POLR1D, COX6B1, NACA2, EXOSC5, RNASEH2A, MRPL51, GFER, CUL7, AIG1, PPP1R15A, DLGAP4, BAG1, CSTB, SSR3, IGBP1, GRHPR,
MPST, ABTB1, ANTXR1, SMAGP, SPSB3, ZNRD2, NOA1, CLPTM1L, SLAMF9, SMDT1, AVPI1, RPS26, SCAND1, ERCC1, AXL, SURF1, PHC2, CDKN1C, THG1L, ANXA2, GABARAPL1, CLIC1, SLC41A3, RPP21, ATP5PD,
HMGA1, UFC1, RPS27A, FST, NATD1, PPDPF, CUTA, ESM1, LIN37, FN1, RPL29, PLK3, LTAP1, NMRK1, TPM2, RNASEK, MYL12A, NLE1, HRNR, NPDC1, CDC42EP5, PSMG4, SMIM29, GNAS, RPL11,
MAFF, PABPC4, ABHD14B, LAMB3, LTBP3, IER2, TOMM7, DGAT1, ING4, PMPCB, RYR1, CCNI, TSTD1, NDRG1, YBX3, WASF2, MRC2, TMEM54, EDN1, ACTG1, TMEM256, NACA, PQBP1, RPL27, ZNF593,
SLCO1B1, TLCD5, IFI27L2, PACS2, ZNF90, NOL7, TM4SF1, KRT7, UBE2Z, H6PD, CD81, HTRA1, GOLT1A, HINT2, DDAH2, JOSD2, SPOCD1, NUDT18, MXI1, HEBP2, OOEP, RBMS2, MYC, TMEM14C, RPL14,
FTL, KIFC3, CCNB1IP1, CTDSP1, TSC22D3, DENND6B, CCDC142, FLNB, SMIM26, NUDT21, ZYX, RNF114, RFNG, RPL23A, AAMDC, POLL, MYL5, MARK4, PSMB8, POLR2G, YPEL3, CSKMT, TMEM258, COMMD6, CSAG3,
NPIPB7, BEND5, DNPH1, CAMLG, RPS12, RGS10, MAFK, CTDSP2, MRPL10, CHMP1B, C1orf50, MYL6B, CYS1, MIMS2, KLF7, GRINA, FAHD2B, TMEM134, ORMDL2, GPANK1, C11orf71, LBX2, EFHC1, VEGFB, BEGAIN,
COQ8A, TP53I13, KLF6, KISS1, CEBPD, FBLIM1, POLR3D, LMNB2, PLP2, SYF2, PABPC1, SMAD2, PAWR, NFKBIL1, GAS6, AHCY, C6orf132, SSR2, TNNT1, PTPRN, GAPDH, SGF29, MFAP2, CMTM3, UBXN6,
NME3, KLHL26, CD9, SMOX, FBL, PCBP2, METTL26, RFTN1, CYSTM1, PRDX4, EPAS1, TEKT4, ETFB, HSP90AB1, UNC93B1, KDELR1, VMP1, NT5C, P4HB, FHL2, OPTN, R3HCC1, PIK3IP1, BBC3, CALCOCO1,
CCL3L1, CCNDBP1, CREG1, ACTR1B, FCGRT, FOS, TMEM220, EPHA2, RPS13, EPHB6, PEX39, A2M, ACD, RPS19, CCT8, HLA-B, BOK, SHARPIN, ASGR1, NMU, ETV4, MSRB2, PRAF2, MOSPD3, RHOA,
BFAR, ORAI3, ATRAID, SLC12A9, EIF4B, DMKN, SHC2, CDC42EP2, TAF10, SYCE1L, MAP7, MDH2, SMIM19, PTPRE, LRRC41, BEND7, DDX39B, C8orf82, ALDH6A1, STK32C, RETREG3, MTURN, WHR1, NBR1, TRIP6,
AEBP1, NR4A3, DYSF, CREB3L4, DPP7, GSTZ1, MFAP5, CORO1B, HAUS4, TRIB1, OCIAD2, IAH1, GGN, RHOF, SNRPD2, LRRC75A, HEXA, CNPY2, HSD17B11, CASP4, PSME1, FKBP2, THSD8, NAXE, TMEM59,
NEDD9, NAT16, GUSB, HEBP1, ROBO4, TNFRSF12A, LDHB, THOC5, FAM86B2, SLC66A3, CLIP3, MTSS1, TP53RK, CNRIP1, LENG1, OSER1, STK16, SAMD10, XRCC1, PSG4, DNASE1L1, PAGE2B, WBP2, SGK1, RGL2,
EMC3, HDAC5, DNAJC4, REPS2, CERS2

Decreased expression (504):
DHRS2, TPI1, HSPA1A, ENO1, CENPM, PRDX1, HNRNPAB, SCD, VPS72, TFDP1, NDUFAF8, HNRNPD, MCM3, SDF2L1, REXO2, DDIT4, HNRNPA2B1, DNAJA1, PSMD2, KRT10, ATP5MC1, CHAC1, MTHFD2, SRSF2, DNAJC8,
ERG28, DTYMK, CCT7, PDLIM1, POP7, CENPX, BIRC5, GSTM4, PGK1, ATOX1, RRP36, MRPL14, GLS2, POLR3K, TMSB4X, DHCR7, UQCR10, AP1M2, JPT1, TFRC, XRCC6, EDN2, CCNE1, PSMD8, COTL1,
PKM, RRM2, EIF4EBP1, MICOS10, FEN1, CYCS, DNMT1, DNAJC5, MTCH1, UQCC2, LOC112694756, TIMM8B, SUMO2, EDARADD, TUBG1, DNAJC9, CALR, VCP, AP2S1, GPC1, TK1, OAZ1, FADS2, PRPF19, SERPINH1,
FDFT1, PDZD2, TUBB4B, SRSF7, ARF3, USP39, SMARCB1, POLR2L, SRSF9, USP5, STIP1, SIVA1, DPP3, MCM6, THY1, RBM3, YWHAQ, EIF3B, PSAT1, SNRPB, PGP, UBE2N, ERH, BMP4, RBM14-RBM4,
SNRPG, NDUFS6, DNAJB1, SNRNP25, DYNLL1, EWSR1, STMN1, CNOT9, EIF5AL1, TBCD, PARK7, RPS27L, CXCL14, MYBL2, TOMM5, ZNHIT1, FKBP4, ATP6V0B, TRIM16, CALB2, MAGED1, ECHS1, ADI1, SNRPC, PDXK,
IMMP1L, PSMD13, SH3D19, LINC02762, CCDC167, CRABP2, NAA38, E2F1, GINS2, PPP4C, LRRC20, PSMG3, MCM7, PHGDH, TACC3, ATP6V0C, GRB2, EIF4G2, NEDD8, ANAPC5, POLR2E, SRSF3, MRPL30, ITGAE, CDC6,
LMBR1, FKBP1A, IDH1, CSE1L, UQCRQ, HMGCS1, TSEN15, CNN3, ACOT7, IRAK1, POLA2, CYB5A, RTF2, LRPAP1, XPO1, ANAPC7, HAPLN1, DENR, RAP2B, FN3KRP, RBM8A, DEF8, TAF6, PBK, TIMM13,
TMEM37, GINS4, NDUFA9, DCTPP1, HSPE1, EI24, DBI, HSPBP1, POTEF, PGAM4, KRT75, HSPA1B, CALU, TMED9, MELK, SF3B5, PSMD3, FDXR, SHMT2, COX8A, PSPH, PLCXD1, PTS, ELAVL1, MAB21L4,
FTSJ3, CCND3, RNF187, UBL4A, MRPS34, MRPL41, MSMO1, PMPCA, NDUFB2, LDHA, ABCF1, TOMM34, ATP5PF, NOL12, SLC1A5, MCRS1, LAYN, UBE2J2, SAFB, RAB8A, SOAT2, YBX1, BCAT1, ZWINT, SPARC,
SAR1A, IDI1, FASN, SRSF1, DDX3X, UBE2L3, MPP2, SREBF1, PTMA, SLBP, PFDN1, RFC2, COMMD9, MRFAP1, NME1, SEC61B, SUN3, PSMC3, S100A4, NUDT15, SNRPA1, WFS1, PARP2, ROMO1, NTHL1,
NES, MRPL48, LRR1, FHOD1, EIF6, NUDC, SRRT, CDC45, MRPL49, GOT2, ATP5MF, TYMS, UBE2V2, KLHL25, TRA2B, AAGAB, PMF1-BGLAP, BOLA3, PLK2, MEA1, C1QTNF2, PHPT1, AKIRIN1, CYB5B, MAGEA3,
DDX56, PCBP1, FSCN1, DDX41, ESCO2, PSMD1, GPT2, HSPH1, EXOC5, CA12, WNT11, KLK6, MYDGF, UBAP2L, DHCR24, LSM4, POLR1A, MFSD2A, SZRD1, MAP7D1, CHORDC1, SKA1, HES6, ATAD3A, KHK,
TIMM23, CALM1, CRYAB, GPATCH4, KDM1A, MTHFD2L, AP2M1, ARL4C, ATAD3B, COX14, LRRC59, CNDP2, MRPL12, MRPL20, MRPS11, PRPF8, TIMM22, AKR1B1, PPP2R1A, LSM1, ZNF511, CAPN2, AK1, VPS45, BAG2,
PAPSS2, HRCT1, USP1, FGF21, MLF2, TEDC2, ZNF749, PPP2R2A, GRWD1, MRPS7, NSF, SPPL2A, PURB, SIRAL1, SMARCA4, ALDH3A2, MCM5, RUVBL1, AURKA, ARPC2, MAGEA1, HSPA5, SFPQ, AFG3L2, CKS2,
MPHOSPH6, CRELD2, PPID, RAB34, MPRIP, MRPS14, RNF34, PPME1, FASTKD4, BABAM1, ACTR3, WDR62, SDC1, SRP14, TMEM109, TNNI3, NOLC1, DYNLL2, RBX1, RAD51C, FKBP9, NOC2L, LMNA, ANXA6, ICMT,
EIF2S1, DKC1, NCOR1, SDHAF2, CALM2, SRP54, ANAPC15, SPC25, SFXN5, SPANXA1, NUP62, RTCB, POLR2D, GINS1, HSP90AA1, POC1A, SVIP, NTMT1, VLDLR, PLAC8, POLR2F, SH3BGRL3, NUP188, TWF1, RANBP1,
EIF4E2, PSMA4, HACD3, LSM7, TTC1, SV2A, AP1S1, HMX2, PPIF, KIF2C, HCFC1, TXNRD1, CDC42, NT5DC2, APLP1, CHAF1A, MED16, EIF4A3, FANCD2, RRP7A, RPN1, SNF8, ATP5F1E, MARK3, PPP1CC,
MMACHC, ZW10, FADD, UBE2E3, SEPTIN11, RAB7B, MICALL2, ILF2, CDCA7, GET4, DHX9, MANF, YKT6, HDGF, PUF60, MTLN, TIMM29, SYNJ2, PPP4R3A, VSIG2, CDC42EP3, AHSA1, BRK1, MTFP1, GPS1,
PSMC3IP, ASB6, HAT1, DTL, TIMM17A, BUB1B, EIF2S2, NACC2, CENPN, MKI67, PCGF6, CAMK1D, HAUS8, PSME3, UNKL, INSIG1, TRIM6-TRIM34, CHKA, RNASE7, NUP155, TMEM138, GNB1, TBC1D31, ACSL3, BABAM2,
CLSPN, SND1, HIGD1A, SMC4, KANK2, GUK1, METTL4, PGF, LRIG1, MCM10, BMS1, C1orf198, MED6, MIEN1, MED27, KANK1, RNASE3, SNRNP70, TMPO, ATP6V0D1, WWC2, KCTD14, RFK, PHLDA2, STK39,
LCTL, PRPF31, CCL26, INTS1

Gene list: BA-59-EN38_10uM
Dose=10uM (Novartis)
